Organism: Homo sapiens
Source: Enrichr library LINCS L1000 Chem Pert
Set type: genes differentially expressed after treatment with a drug or compound
Resource: https://clue.io/

Up-regulated or higher (89):
- ABCA1 (ATP binding cassette subfamily A member 1)
- ACKR3 (atypical chemokine receptor 3)
- ADA (adenosine deaminase)
- ADAM9 (ADAM metallopeptidase domain 9)
- ALDOC (aldolase, fructose-bisphosphate C)
- AOX1 (aldehyde oxidase 1)
- BAMBI (BMP and activin membrane bound inhibitor)
- BLVRA (biliverdin reductase A)
- C5AR1 (complement C5a receptor 1)
- CASP7 (caspase 7)
- CD14 (CD14 molecule)
- CD163 (CD163 molecule)
- CDC42BPA (CDC42 binding protein kinase alpha)
- CDH3 (cadherin 3)
- CDKN1A (cyclin dependent kinase inhibitor 1A)
- CEBPA (CCAAT enhancer binding protein alpha)
- CHI3L1 (chitinase 3 like 1)
- CLEC11A (C-type lectin domain containing 11A)
- CSRP2 (cysteine and glycine rich protein 2)
- CTSB (cathepsin B)
- CTSC (cathepsin C)
- CTSL (cathepsin L)
- CTSZ (cathepsin Z)
- DDX17 (DEAD-box helicase 17)
- EFEMP1 (EGF-like fibulin extracellular matrix protein 1)
- EPHX1 (epoxide hydrolase 1)
- FADS1 (fatty acid desaturase 1)
- FN1 (fibronectin 1)
- G0S2 (G0/G1 switch 2)
- GAS1 (growth arrest specific 1)
- GLRX (glutaredoxin)
- GM2A (ganglioside GM2 activator)
- GPNMB (glycoprotein nmb)
- GRB10 (growth factor receptor bound protein 10)
- GSTM3 (glutathione S-transferase mu 3)
- H1-2 (H1.2 linker histone, cluster member)
- H2BC4 (H2B clustered histone 4)
- H2BC5 (H2B clustered histone 5)
- IFI30 (IFI30 lysosomal thiol reductase)
- IGKC (immunoglobulin kappa constant)
- INHBB (inhibin subunit beta B)
- INSIG1 (insulin induced gene 1)
- ITGB2 (integrin subunit beta 2)
- KYNU (kynureninase)
- LGALS1 (galectin 1)
- LGMN (legumain)
- LTBP1 (latent transforming growth factor beta binding protein 1)
- MAN1A1 (mannosidase alpha class 1A member 1)
- MAP9 (microtubule associated protein 9)
- MMD (monocyte to macrophage differentiation associated)
- MMP9 (matrix metallopeptidase 9)
- MS4A4A (membrane spanning 4-domains A4A)
- MSX1 (msh homeobox 1)
- MTSS1 (MTSS I-BAR domain containing 1)
- NDRG1 (N-myc downstream regulated 1)
- PDGFRA (platelet derived growth factor receptor alpha)
- PEG10 (paternally expressed 10)
- PLAU (plasminogen activator, urokinase)
- PLTP (phospholipid transfer protein)
- PNKP (polynucleotide kinase 3'-phosphatase)
- PNMA8A (PNMA family member 8A)
- PRAME (PRAME nuclear receptor transcriptional regulator)
- PRKAR2B (protein kinase cAMP-dependent type II regulatory subunit beta)
- PRSS23 (serine protease 23)
- PSPH (phosphoserine phosphatase)
- RGL1 (ral guanine nucleotide dissociation stimulator like 1)
- RIMS3 (regulating synaptic membrane exocytosis 3)
- RNASE1 (ribonuclease A family member 1, pancreatic)
- RPL37A (ribosomal protein L37a)
- SCAND1 (SCAN domain containing 1)
- SCPEP1 (serine carboxypeptidase 1)
- SDC2 (syndecan 2)
- SELENOP (selenoprotein P)
- SERPINE2 (serpin family E member 2)
- SLC2A3 (solute carrier family 2 member 3)
- SLC2A5 (solute carrier family 2 member 5)
- SNX2 (sorting nexin 2)
- STK17A (serine/threonine kinase 17a)
- STX1A (syntaxin 1A)
- STXBP1 (syntaxin binding protein 1)
- TGFBI (transforming growth factor beta induced)
- THY1 (Thy-1 cell surface antigen)
- TMT1A (thiol methyltransferase 1A)
- TNC (tenascin C)
- TNNT1 (troponin T1, slow skeletal type)
- TSPAN5 (tetraspanin 5)
- TUBA1A (tubulin alpha 1a)
- TUBB2A (tubulin beta 2A class IIa)
- TUBB2B (tubulin beta 2B class IIb)

Down-regulated or lower (34):
- ADGRE5 (adhesion G protein-coupled receptor E5)
- CD58 (CD58 molecule)
- CEACAM1 (CEA cell adhesion molecule 1)
- COBLL1 (cordon-bleu WH2 repeat protein like 1)
- CXCL5 (C-X-C motif chemokine ligand 5)
- DBI (diazepam binding inhibitor, acyl-CoA binding protein)
- ERBB2 (erb-b2 receptor tyrosine kinase 2)
- GABRP (gamma-aminobutyric acid type A receptor subunit pi)
- GINS2 (GINS complex subunit 2)
- GRWD1 (glutamate rich WD repeat containing 1)
- HLA-DQA1 (major histocompatibility complex, class II, DQ alpha 1)
- HNRNPAB (heterogeneous nuclear ribonucleoprotein A/B)
- IARS1 (isoleucyl-tRNA synthetase 1)
- KRT13 (keratin 13)
- LTF (lactotransferrin)
- MBNL2 (muscleblind like splicing regulator 2)
- MSMB (microseminoprotein beta)
- MTHFD2 (methylenetetrahydrofolate dehydrogenase (NADP+ dependent) 2, methenyltetrahydrofolate cyclohydrolase)
- NGRN (neugrin, neurite outgrowth associated)
- PCLAF (PCNA clamp associated factor)
- PRKCH (protein kinase C eta)
- PSAT1 (phosphoserine aminotransferase 1)
- PSME2 (proteasome activator subunit 2)
- SCUBE2 (signal peptide, CUB domain and EGF like domain containing 2)
- SF1 (splicing factor 1)
- SLC27A2 (solute carrier family 27 member 2)
- SLC35F2 (solute carrier family 35 member F2)
- SLC7A1 (solute carrier family 7 member 1)
- SPINK1 (serine peptidase inhibitor Kazal type 1)
- TMEM97 (transmembrane protein 97)
- TP53 (tumor protein p53)
- TPD52L1 (TPD52 like 1)
- TSPAN8 (tetraspanin 8)
- UBE2C (ubiquitin conjugating enzyme E2 C)

Gene set: LJP008 HT29 24H-mocetinostat-10
